# CPC001 HA1E 24H-cyclopamine-10.0

Organism: Homo sapiens
Source: Enrichr library LINCS L1000 Chem Pert
Set type: genes differentially expressed after treatment with a drug or compound
Resource: https://clue.io/

Up-regulated or higher (46):
ABL1, ACAA2, ACSBG1, ACSL1, AHSG, AMDHD2, AMIGO2, AP1M2, APBB2, APOC1, ARHGAP25, ARID1A, BATF, BBS4, C6orf62, CALY, CARD9, CBFA2T2, CDC42BPA, CDK2, CFAP45, CHRDL1, CIZ1, CLPX, CLTA,
COL19A1, CRB1, CREB3L1, CYLD, CYP2A6, DCAF11, DENR, DLGAP1, DLGAP4, DNAJC9, DSG2, EIF3G, EP400, GMNN, GNB5, H2AC11, MYO1F, NAXD, NOTCH1, PSMD9, TCP10L

Down-regulated or lower (45):
ADH5, ADSL, ALMS1, AP1S1, ATN1, ATP6V0C, BRCA2, CACNB2, CAPRIN1, CARHSP1, CBLB, CDC42EP1, CEP76, CGA, DHRS2, ESR1, GATD3, HCG4B, HDGFL3, HUNK, HUS1, KAT8, KAZALD1, KCNA10, KCNA2,
KNL1, LMO4, NFIB, NPAS2, NPRL3, NR0B2, NRXN2, PRNP, PTK2B, RASA1, REX1BD, SOS2, TAF6, TAFAZZIN, TBPL1, TJAP1, ZNF783, ZNF79, ZNHIT2, ZNHIT6
